Gene list: BRD-A20348246_Chlormezanone_MCF7_6.0_h_10.0_um
Species: Homo sapiens
Database: Harmonizome dataset LINCS L1000 CMAP Signatures of Differentially Expressed Genes for Small Molecules
Set type: small molecule perturbation
Association: gene-small molecule associations by differential expression of gene following small molecule perturbation
Measurement: gene expression by L1000 assay

Increased expression (17):
TFF1, VNN1, H2BC8, TSPAN8, DDX3Y, CYP2C9, MRPS16, KDM5D, ADGRG6, EIF1AY, CLIC3, BASP1, ID1, CPS1, 1060P11.3, PBX1, SEL1L3

Decreased expression (37):
- ADD3 (adducin 3)
- AHR (aryl hydrocarbon receptor)
- ARL4C (ARF like GTPase 4C)
- CCN3 (cellular communication network factor 3)
- CNN3 (calponin 3)
- CP (ceruloplasmin)
- CSTA (cystatin A)
- CXCL12 (C-X-C motif chemokine ligand 12)
- DEGS1 (delta 4-desaturase, sphingolipid 1)
- EPB41L2 (erythrocyte membrane protein band 4.1 like 2)
- FZD6 (frizzled class receptor 6)
- GGH (gamma-glutamyl hydrolase)
- GPNMB (glycoprotein nmb)
- HLA-DPA1 (major histocompatibility complex, class II, DP alpha 1)
- HMGN3 (high mobility group nucleosomal binding domain 3)
- HNRNPL (heterogeneous nuclear ribonucleoprotein L)
- HPRT1 (hypoxanthine phosphoribosyltransferase 1)
- IGFBP7 (insulin like growth factor binding protein 7)
- IGL (immunoglobulin lambda locus)
- IGLL1 (immunoglobulin lambda like polypeptide 1)
- KIT (KIT proto-oncogene, receptor tyrosine kinase)
- LGALS3BP (galectin 3 binding protein)
- MAN1A1 (mannosidase alpha class 1A member 1)
- MET (MET proto-oncogene, receptor tyrosine kinase)
- MMP7 (matrix metallopeptidase 7)
- NEDD9 (neural precursor cell expressed, developmentally down-regulated 9)
- NRIP1 (nuclear receptor interacting protein 1)
- PEG10 (paternally expressed 10)
- PIK3R1 (phosphoinositide-3-kinase regulatory subunit 1)
- PLAT (plasminogen activator, tissue type)
- POLR2K (RNA polymerase II, I and III subunit K)
- S100A8 (S100 calcium binding protein A8)
- SGCE (sarcoglycan epsilon)
- SMC1A (structural maintenance of chromosomes 1A)
- SPARC (secreted protein acidic and cysteine rich)
- SYBU (syntabulin)
- WFDC2 (WAP four-disulfide core domain 2)
